KDM5C
Homo sapiens, Harmonizome dataset LINCS L1000 CMAP CRISPR Knockout Consensus Signatures

lysine (K)-specific demethylase 5C. This gene is a member of the SMCY homolog family and encodes a protein with one ARID domain, one JmjC domain, one JmjN domain and two PHD-type zinc fingers. The DNA-binding motifs suggest this protein is involved in the regulation of transcription and chromatin remodeling. Mutations in this gene have been associated with X-linked mental retardation. Alternative splicing results in multiple transcript variants. [provided by RefSeq, Apr 2009] (NCBI Entrez Gene Database, 8242)

Link: https://ncbi.nlm.nih.gov/gene/8242
Set type: gene perturbation
Association: gene-gene associations by differential expression of gene A following perturbation of gene B
Measurement: gene expression by L1000 assay

Increased expression (249):
SSBP2, SCGB2A1, RGCC, SCGB2A2, CHI3L1, BBOX1, IFI27, PSMD4, S100A9, SLPI, ANXA1, PODXL, NFATC3, PITX3, UCHL1, FAM107A, CXADR, PCCB, XIC, LTF, E2F2, KLF6, ITM2A, MUC16, CSRP2,
POSTN, COL3A1, IER5, TNFAIP6, DDX21, GNAS, MYH10, ACOT13, PSIP1, TDO2, ATF3, SCGB1D2, ALDH5A1, CXCL14, MATN2, PRG2, SCD5, S100A8, MAP7, PTPRZ1, PECR, OXTR, ADM, OPHN1, EPCAM,
GAL, RFTN1, HOPX, MSLN, CST1, DYNLL1, RBM34, RELB, PNMA2, BMP7, LAMP5, OXA1L, PERP, KRT5, GLDC, HILPDA, ZIC1, AQP4, FAR2, ABLIM1, MLF1, PDZD2, EMP1, TUBB2A, ZC3HAV1,
TUBB2B, RGS16, KLF9, S100A7, QPRT, DTNA, MPHOSPH6, PMP2, THBS2, DEPP1, IKBKE, GMFG, PHIP, CLC, HSPA1A, WT1, NOL3, NEBL, PRODH, COL1A2, SLC2A3, C1orf56, ASPN, MNAT1, TFRC,
ANOS1, IGF2BP3, EFHD1, PAPSS2, ABCG2, BPHL, PEG3, ADAT1, SERPINA1, DHDDS, WEE1, ARHGDIB, HSP90AA1, DOK5, HOMER1, DAPK1, TUBB6, NAMPT, AEBP1, NKX2-2, PUM3, MUC5B, F3, F2RL1, ANGPT2,
FOLR1, CRYAB, VPREB1, MCUR1, ZDHHC11, DNAJC2, DSP, PTHLH, ZNF394, CYP4B1, MMP19, EDN1, BTG3, DAAM1, CP, SH3BGR, NPIPB3, SLC1A3, COL1A1, UCK2, FMO1, HSPA2, JMJD6, CXCL8, RAI14,
IGLL1, TCF4, EMX2, RAP1B, ZMAT3, TERT, SWAP70, TAGLN2, TYRP1, UGT2B28, RFWD3, P2RX5, ITPKB, KLK6, PRKCQ, CDC45, NOTCH3, BMP4, ACLY, NPR3, CBS, AQP3, NFYA, RBMS1, CALML5,
SLC17A5, KRT6A, PROM1, CYP2J2, BAALC, ABHD11, SEM1, MT3, MICAL2, STC2, PAX6, INAVA, AMDHD2, PLA2G4C, HMGN3, JPT2, ASS1, GFAP, CD34, JAKMIP2, NXN, MPPED2, RNASE1, SMURF1, GJA1,
GPM6B, GADD45A, TCTN2, FABP5, GAS2L1, TRIP13, CCT5, PGBD5, AGAP1, PPM1E, CPSF4, GNAQ, FJX1, EGR1, NQO2, MAFF, DDIT3, COQ10B, RCAN1, P2RX4, SH3GL3, CD58, CTSV, PIAS2, SERPINA5,
COL11A1, DIPK1A, SMYD3, ATP2C2, TIMM22, PAWR, PFDN2, CCN2, CRISP3, PER2, SAMD4A, PPBP, NVL, PIK3CA, DKK1, SERPINH1, COL5A2, AKIRIN1, TM4SF4, PTK2B, INHBB, DAXX, USP25, TIMM17A

Decreased expression (248):
RPS4Y1, TBC1D9, RNF167, ALDH1A3, IGFBP5, CST3, BASP1, TBX3, TNC, SVIL, CSGALNACT1, DACH1, LSM5, ACAT2, OLFM4, ACP3, SFRP1, TFF1, CFD, SERPINE2, NBL1, ELK3, LGALS13, MDFIC, MMP2,
EPHB2, PLA2G2A, H1-0, SNAP25, RAD23B, ALCAM, ZCCHC24, SPOCK1, NAT1, RARRES1, LTBP2, JCHAIN, CD200, LPAR6, RRS1, IGFBP2, C2CD2, HSD11B1, CPE, LGALS3BP, CDKN1C, REG1A, PRPS2, PPARG, REG3A,
NPY, CDC42EP3, CAV1, ENPP2, PRDX2, NR3C1, LYZ, GRK5, MMP12, PTGES, DES, HLA-DRA, PSAP, PLAU, SRC, ZMIZ1, TGM2, IARS2, TMEM158, SOCS1, BMI1, PRPF4, FZD6, G0S2, AXL,
CPB1, SLC6A8, GNG11, RTL8C, CARMIL1, CXCL6, MARCKS, ROBO1, KDM5D, ASPH, PDE8A, DEFA6, FADS1, GNA11, AVPI1, NR2F2, CTSH, CIAO3, COL4A5, DYNLT3, LGR5, DCXR, FAM13A, EIF5A, TFPI2,
MYO5C, LGALS3, SPTSSA, CADM1, GNAI2, PDE2A, SEC23A, TNS1, SPINT2, GANAB, OSBPL10, ACP5, FHOD3, EREG, CRYBG1, CXCL9, DSE, METRN, GPX1, PRKACB, G6PD, IRS2, AGR2, CRLF1, VKORC1,
ARNT2, SERPINB6, TNFSF13, DHCR24, SLC39A6, TMX4, TOX3, PYCARD, FABP1, PDLIM4, CRISPLD2, MFSD1, HNRNPA0, BICC1, KLK3, ATP10B, PYGB, TSPAN4, HLA-DPA1, C1R, NHS, EPHA3, GRINA, ZBTB18, CHGB,
FLNA, GPD1L, CCL19, IGFBP6, WFDC2, SEMA3C, GATA3, EDRF1, CXCL12, GRAMD1B, LOXL1, FUCA1, ATP10D, GATM, RAB20, CHN2, DMBT1, COQ2, ANKRD10, VEGFC, TGFBI, ADGRG6, NSMAF, ACP2, NUSAP1,
EEF1A2, NDFIP1, PCNA, NELL1, LPXN, BAD, PCP4, CDCP1, PDIA3, LPIN1, NANS, AOC3, PTGIS, CAVIN3, APOBEC3G, DUOX2, MS4A6A, ERI2, CCDC47, SLC37A4, PMP22, CAMKK2, PRDX4, ZNF185, ZNF532,
ENO3, ACSL3, AKR7A2, FHL1, CD27, ETFB, PACSIN2, SKIC8, CHSY1, ADAMTS1, LYST, DUSP4, WIPF1, KLK2, FBXO21, LGALS1, TYMS, ARHGAP29, GNAO1, CHD9, GDF15, MT1G, SREBF1, ACOT7, RYK,
TMED2, MAN1A1, SCD, INTS6, LACTB2, KCTD14, REG1B, SLC7A8, CDIPT, GZMA, SORBS1, EIF1AY, NLGN4X, ASAH1, PLAT, ARMC1, CEP170, NDNF, F13A1, PIK3CD, CHRDL1, PRMT1, PRKCZ
